Gene list: CHEK2
Organism: Homo sapiens
Source: Enrichr library LINCS L1000 CRISPR KO Consensus Sigs
Set type: genes differentially expressed after knockdown, knockout, mutation or overexpression of the named gene
Resource: https://maayanlab.cloud/sigcom-lincs/#/Download

Up-regulated or higher (243):
PRKAR2B, SCARB2, BANF1, PGGHG, C1QA, RFX5, NMU, FGL2, PSMD3, STXBP6, CYP1A1, IDH3B, MCTS1, DNM1L, TFRC, VAV3, SMYD2, GCH1, CHN2, SSRP1, PLEK, ANK3, EGR2, CSNK2A1, SLC25A46,
HSPH1, BBX, RCOR3, ACOT7, COL2A1, NPR3, CYB5R2, RBP1, TNS2, SFTPB, FGF14, MAGEA12, CTSC, GATAD1, AP1G1, IER5, PDCD4, PFN2, PKIG, DNAJB1, TIPARP, NOX4, HPCAL1, COL9A3, ZNF83,
ZWINT, BEX3, MAGEA6, PLEKHB1, TMEM131L, UCP2, ARHGAP29, STK10, TFPI2, PFKL, FYN, LSM5, CHKA, SYNCRIP, GSK3B, CCN1, ATF3, LGALS8, CHORDC1, TMEM176B, NOSIP, ASXL1, STIP1, PAN2, PEG3,
MAL, OLFML3, SGCB, DUSP2, FLRT3, MON2, VNN2, WWP2, RAP1GDS1, ARID4B, CXCL13, GATM, SAMSN1, ALDH1A1, U2SURP, FOXF1, SOBP, TMEM176A, MDK, WAPL, BMP7, MTMR2, YAP1, DOCK9, RCHY1,
DNAJB2, TASP1, SLC75A1, RGS2, IL33R, ASNS, TCEAL9, GALNT12, SNX13, KLHL24, IGFBP2, PHLDA1, SMURF2, MCCC1, TEX10, COBL, HNRNPDL, ARPP19, MAGEA3, CLIP2, PTPRN2, LANCL2, NOLC1, AGO3, DNAJA2,
HSPA6, PER1, DIPK1A, BRINP3, IKBKE, F3, DUSP10, CACNB3, SLC35F2, ARHGDIB, KRT18, FZD3, OGA, CTPS2, PDK3, PDZD2, DNM3, ARFGAP2, SERPINA5, PVALB, ACOT9, OLFML2A, HSPA1A, PPP6C, RFTN1,
TRMT112, RGS16, JUNB, EFNB2, PCNA, PEG10, RAD23B, HLA-DQA1, ARF3, INTS6, CHIC2, GPATCH2, MTUS1, GPHN, PTBP2, SNRPB, RGS1, CXCL10, MED28, ZBTB10, BAZ2A, TTC17, PRPF18, SORT1, MCUR1,
PCCB, MYL6B, CDS1, PPP1R15A, VAMP8, EGR1, CPE, SERPINB9, BEX4, APOBEC3B, MYO6, CDKN2C, GOLT1B, HNRNPA1, RNF7, DR1, TRIM24, GABBR1, SYNGR2, TIAL1, SNRPB2, ATF7IP, FAM111A, HSPB1, GPRASP1,
NLRP2, FOSB, EPCAM, BAG3, TNFRSF21, PSTPIP2, SLC5A6, OBSL1, FXR1, CDC73, GLRX2, GAPDH, C2CD2, USP15, ISYNA1, NR4A2, CACNA1D, SSBP2, CLTB, AMPD3, SOCS2, NAXD, CPSF6, CD27, SPATS2L,
ANKRD17, ANKRD10, POSTN, ALDH1A3, MAP4K4, ATP1A1, MRPL42, FUT1, TYRO3, RHOBTB3, S100B, NR4A1, FUT8, INPP5F, PCLAF, KDM5A, TAF1D, NUDT9

Down-regulated or lower (247):
ABCC3, ACTG2, ADCY9, ADH1B, AGR2, AHNAK2, AK4, AKR1B10, AKR1C1, AKR1C2, AKR1C3, ANPEP, ANXA4, APOL2, AQP1, AQP3, ARFGAP3, ARHGEF10, ATP2A2, BAX, BHLHE41, BMP6, BNIP3L, BPHL, C3,
CA12, CASP10, CAV1, CBR4, CCN3, CCNF, CCNG1, CD320, CD9, CEACAM1, CEACAM5, CEACAM6, CEBPA, CERK, CFD, CHEK2, CHRDL1, CLCA2, CLCN3, CNPY3, COL14A1, COL17A1, COL21A1, COL6A3, CPM,
CRIM1, CRIP1, CSGALNACT1, CSNK1E, CTSB, CTSK, CXCL5, CYBA, DAPK1, DES, DHDDS, DMBT1, DNAJB6, DPYSL2, DPYSL3, DSP, E2F2, EDNRB, EEF1A2, ELN, EMP1, EMX2, ENO2, ERAP1, ESR1,
ETNPPL, F2RL1, FABP1, FABP4, FADS2, FAM162A, FGF9, FHL1, FRZB, GAS1, GAS6, GATA2, GMPR, GNA11, GOLPH3L, GPM6B, GPX1, GRB10, GREB1, GSDME, GSTM3, HACD3, HDAC4, HEPH, HMGCS1,
HNRNPA3, HSPA13, HTRA1, ICMT, ID2, ID4, IFITM1, IFNGR1, IKZF1, IL33, INA, ITGA6, ITGB4, KANK2, KBTBD11, KDELR3, KDM3A, KIF5C, KRCC1, KRT14, KRT17, KRT20, KRT5, LAMA3, LAMC1,
LMOD1, LOX, LTF, MACF1, MAOA, MFAP2, MFAP4, MFAP5, MLPH, MUC4, MXI1, MXRA7, MYBPC1, MYH11, MYLK, NAMPT, NDRG1, NEFH, NKX3-1, NNMT, NPAS2, NPY, NT5E, PALLD, PDK1,
PERP, PI3, PIP, PIP5K1B, PLA2G2A, PLPP1, PLPP3, PLS1, PLTP, PNMA2, PPP1R3C, PRDX2, PRUNE2, PSAT1, PTGIS, PTP4A2, PUS7, PYGL, QPCT, RAB27A, RAB32, RAI14, RBM3, RBM34, RBM47,
RECK, RHOB, RNASET2, RPS4Y1, S100A7, S100P, S1PR1, SACS, SCD, SCGB1D2, SCGB2A1, SCGB2A2, SDC1, SEMA3C, SERINC5, SERPINB5, SFN, SIRPA, SLC14A1, SLC2A1, SLC30A1, SLC39A6, SLC6A15, SLC6A8, SLPI,
SNAP25, SOD2, SORBS1, SPARC, SPON1, SPP1, SRPX, SSR3, SSR4, ST6GAL1, ST6GALNAC2, STC1, STEAP1, STOM, SUB1, SVIL, SYT1, TAGLN, TBC1D16, TBC1D9B, TBX3, TCN1, TDP2, TFF1, TGFBR2,
TGFBR3, TIMP3, TLE1, TMEM45A, TMEM47, TNFAIP2, TPM2, TPSB2, TRIB2, TRIOBP, TSPAN8, TST, TUBB2A, TXNDC9, TXNIP, UAP1, USP7, VLDLR, WFS1, ZFP36L2, ZNF185, ZNF423
